CPC006 HCC515 6H-tgx-115-160.0
Homo sapiens, Enrichr library LINCS L1000 Chem Pert

Set type: genes differentially expressed after treatment with a drug or compound
Resource: https://clue.io/

Up-regulated or higher (31):
- COQ8A (coenzyme Q8A)
- ANXA2P2 (annexin A2 pseudogene 2)
- ANXA2P1 (annexin A2 pseudogene 1)
- GRTP1 (growth hormone regulated TBC protein 1)
- ADAM28 (ADAM metallopeptidase domain 28)
- EI24 (EI24 autophagy associated transmembrane protein)
- CALY (calcyon neuron specific vesicular protein)
- PIN1P1 (peptidylprolyl cis/trans isomerase, NIMA-interacting 1 pseudogene 1)
- CCL25 (C-C motif chemokine ligand 25)
- C2CD5 (C2 calcium dependent domain containing 5)
- KIF5C (kinesin family member 5C)
- HDAC6 (histone deacetylase 6)
- DCHS2 (dachsous cadherin-related 2)
- BTF3P11 (basic transcription factor 3 pseudogene 11)
- CD80 (CD80 molecule)
- ST3GAL6 (ST3 beta-galactoside alpha-2,3-sialyltransferase 6)
- GLI2 (GLI family zinc finger 2)
- RARB (retinoic acid receptor beta)
- PMPCA (peptidase, mitochondrial processing subunit alpha)
- GREM2 (gremlin 2, DAN family BMP antagonist)
- BTBD2 (BTB domain containing 2)
- CA4 (carbonic anhydrase 4)
- EDA (ectodysplasin A)
- BAZ2A (bromodomain adjacent to zinc finger domain 2A)
- ITGB3 (integrin subunit beta 3)
- DLEC1 (DLEC1 cilia and flagella associated protein)
- CHCHD7 (coiled-coil-helix-coiled-coil-helix domain containing 7)
- GLP2R (glucagon like peptide 2 receptor)
- TRIM13 (tripartite motif containing 13)
- CDK1 (cyclin dependent kinase 1)
- SLC27A3 (solute carrier family 27 member 3)

Down-regulated or lower (29):
AASS AP1M2 ATP6V1D BCL11A BRD3OS CALML5 CAPZA2 CCDC25 CDV3 COX5B DCAF6 DHRS9 EED EPAS1 FAM149B1 GABRR2 GPAA1 HHLA1 HLA-DMA HSPG2 KAT8 LINC01565 LPGAT1 PDE4DIP PRAF2
PRPF18 RFX5 SGF29 SMYD3
